BRD-K93788137_PF-431396_MCF10A_3_h_3.33_um
Homo sapiens, Harmonizome dataset LINCS L1000 CMAP Signatures of Differentially Expressed Genes for Small Molecules

Set type: small molecule perturbation
Association: gene-small molecule associations by differential expression of gene following small molecule perturbation
Measurement: gene expression by L1000 assay

Increased expression (53):
- ID2 (inhibitor of DNA binding 2)
- JUP (junction plakoglobin)
- THBS2 (thrombospondin 2)
- GPX3 (glutathione peroxidase 3)
- INHBA (inhibin subunit beta A)
- EGR3 (early growth response 3)
- SLC39A14 (solute carrier family 39 member 14)
- CDH1 (cadherin 1)
- AKR1C1 (aldo-keto reductase family 1 member C1)
- PEG3 (paternally expressed 3)
- SESN1 (sestrin 1)
- NMU (neuromedin U)
- AKR1C2 (aldo-keto reductase family 1 member C2)
- FGA (fibrinogen alpha chain)
- DSP (desmoplakin)
- ATP1B1 (ATPase Na+/K+ transporting subunit beta 1)
- ACKR3 (atypical chemokine receptor 3)
- AK4 (adenylate kinase 4)
- SERPINA3 (serpin family A member 3)
- CFB (complement factor B)
- GSTM3 (glutathione S-transferase mu 3)
- NSFL1C (NSFL1 cofactor)
- LAPTM4B (lysosomal protein transmembrane 4 beta)
- SERPINA5 (serpin family A member 5)
- TMEM45A (transmembrane protein 45A)
- 1060P11.3
- H4C3 (H4 clustered histone 3)
- A2M (alpha-2-macroglobulin)
- TBXA2R (thromboxane A2 receptor)
- LYZ (lysozyme)
- ENPP1 (ectonucleotide pyrophosphatase/phosphodiesterase 1)
- TIMP3 (TIMP metallopeptidase inhibitor 3)
- EGR1 (early growth response 1)
- EIF5A (eukaryotic translation initiation factor 5A)
- GSTT1 (glutathione S-transferase theta 1)
- RAB11FIP1 (RAB11 family interacting protein 1)
- HP (haptoglobin)
- NCF2 (neutrophil cytosolic factor 2)
- HOXA5 (homeobox A5)
- FGG (fibrinogen gamma chain)
- GCLC (glutamate-cysteine ligase catalytic subunit)
- MMP9 (matrix metallopeptidase 9)
- ARG1 (arginase 1)
- REEP5 (receptor accessory protein 5)
- KRT7 (keratin 7)
- IKZF1 (IKAROS family zinc finger 1)
- TSC22D3 (TSC22 domain family member 3)
- COMP (cartilage oligomeric matrix protein)
- DLD (dihydrolipoamide dehydrogenase)
- FGB (fibrinogen beta chain)
- CRIP2 (cysteine rich protein 2)
- KRT18 (keratin 18)
- H2BC12 (H2B clustered histone 12)

Decreased expression (28):
- ADM (adrenomedullin)
- ADRB2 (adrenoceptor beta 2)
- AQP3 (aquaporin 3 (Gill blood group))
- AXIN1 (axin 1)
- CANT1 (calcium activated nucleotidase 1)
- CCNF (cyclin F)
- CDH11 (cadherin 11)
- CRIM1 (cysteine rich transmembrane BMP regulator 1)
- EIF5 (eukaryotic translation initiation factor 5)
- FOXF2 (forkhead box F2)
- FST (follistatin)
- FZD7 (frizzled class receptor 7)
- GRB10 (growth factor receptor bound protein 10)
- IFI44L (interferon induced protein 44 like)
- JADE2 (jade family PHD finger 2)
- JCHAIN (joining chain of multimeric IgA and IgM)
- KLHL9 (kelch like family member 9)
- MAP7 (microtubule associated protein 7)
- MARCKS (myristoylated alanine rich protein kinase C substrate)
- MCTP1 (multiple C2 and transmembrane domain containing 1)
- MID1IP1 (MID1 interacting protein 1)
- MYH11 (myosin heavy chain 11)
- NRG1 (neuregulin 1)
- PHLDA1 (pleckstrin homology like domain family A member 1)
- TARBP1 (tRNA guanosine 2 -O-methyltransferase TARBP1)
- TPM2 (tropomyosin 2)
- WLS (Wnt ligand secretion mediator)
- ZNF451 (zinc finger protein 451)
